Organism: Mus musculus
Source: Enrichr library Aging Perturbations from GEO
Set type: genes differentially expressed between older and younger samples
Resource: http://www.ncbi.nlm.nih.gov/geo/

Up-regulated or higher (437):
1200016E24RIK, Aass, Abcd3, Acad11, Acly, Aco1, Acot3, Acsm1, Acss2, Adtrp, Afm, Agmo, Agpat2, AI195470, Ak3, Akr1c6, Akr1d1, Alas1, Aldh1a1, Aldh1a7, Aldh1b1, Aldh2, Aldh3a2, Aldh6a1, Aldh8a1,
Aldh9a1, Amfr, Amy1, Angptl3, Angptl8, Ap3s1, Apcs, Apoa4, Apoa5, Apoc3, Apof, Apol7a, Apol9b, Apon, Ar, Arf1, Por, Arg1, Arrdc3, Asgr1, Asl, Tat, Atf5, Atp6ap1, Atp6v0c,
AW112010, B2m, Bbox1, BC052688, BC089597, BC094435, Bhmt2, Bkgd, Bnip3, Bsg, C1s1, C2, C3, C4b, C4bp, C6, C78339, C8a, C8g, C9, Calr, Canx, Cpb2, Cat, Cbr1,
Ccl9, Cct6a, Cd164, Cd1d1, Cd81, Cers2, Ces1c, Ces1g, Ces2c, Ces2e, Ces3b, Cfh, Cfhr1, Cfi, Cideb, Clptm1l, Clu, Cnbp, Comt, Cp, Cpn2, Csde1, Scp2, Ctnnb1, Ctsc,
Ctsh, Ctsz, Cyp26a1, Cyp2a12, Cyp2a5, Cyp2b13, Cyp2b9, Cyp2c39, Cyp2c50, Cyp2c54, Cyp2c68, Cyp2c70, Cyp2d10, Cyp2d22, Cyp2f2, Cyp2j5, Cyp3a13, Cyp3a41b, Cyp4f14, Dad1, Dbt, Dcaf11, Ddx3x, Dgat2, Dhcr24,
Dhcr7, Crp, Dmgdh, Dnaja1, Dnajb9, Dpyd, Dynlt3, Ebp, Edem1, Eef2, Efhd2, Ei24, Eif2s3x, Eif4a1, Eif4a2, Eif5, Eif5a, Elovl2, Enpep, Erg28, Errfi1, F13b, F2, F5, F7,
F9, Fabp2, Fads1, Fah, Fasn, Fdps, Fetub, Fgl1, Fmo1, Fmo3, Fmo5, Fn1, Ftcd, G6pc1, Gamt, Gcdh, Gclm, Gcsh, Ghitm, Ghr, Gjb1, Gjb2, Glrx5, Gls2, Glud1,
Glul, Glyctk, Gm13363, Gm19579, Gm3150, Gm4076, Gns, Golga7, Got1, Gpld1, Gpt2, Grn, Gsdme, Gsta1, Gsta2, Gstk1, Gstm2, Gstm3, Gstm6, Gstt1, Gstt3, Gstz1, Gulo, H2-Q10, H2bc13,
H2bc4, H3f5, Hacl1, Hagh, Hamp, Hao2, Hc, Herpud1, Hhex, Higd1c, Hmgcs1, Hnf4a, Hnrnpa2b1, Hsd11b1, Hsp90b1, Hspa5, Hspa8, Dap, Idh1, Idi1, Ifi27, Ifitm2, Ifitm3, Igf1, Igfals,
Igfbp4, Igkv6-23, Iigp1, Inhca, Iqgap2, Iscu, Itih1, Itih3, Itih4, Itm2b, Iyd, Kdelr2, Keg1, Khk, Kmo, Lactb2, Lamp1, Lamp2, Lap3, Laptm4a, Lcat, Lcn2, Lect2, Lgals9, LOC100048884,
LOC100503721, Lpgat1, Lpin1, Lrg1, Ly6e, M6pr, Man2a1, Maob, Mbl1, Mbl2, Mcfd2, Mia2, Mid1ip1, Mlxipl, Mocs2, Morf4l1-ps1, Morf4l2, Mpc1, Mrfap1, Msmo1, Msra, Mtarc1, Psap, Mttp, Mug1,
Mug3-ps, Mup10, Mup7, Nadk, Nat8f2, Nckap1, Ncoa4-ps, Ndfip1, Ndrg2, Nherf1, Nit2, Nnmt, Nrn1, Nudt7, Oat, Orm1, P4hb, Pah, Paqr9, Parp16, Pcbd1, Pck1, Pdia3, Pdzd11, Pecr,
Pemt, Pgrmc1, Pigr, Pipox, Pisd-ps3, Pklr, Pls3, Pm20d1, Pnp, Pnp2, Pomp, Pon1, Ppia, Ppp1r3b, Prdx1, Prdx6, Prodh, Psmb7, Psmd8, Ptms, Ptprf, Pttg1ip, Pxmp2, Pygl, RAB1,
Rarres1, Rdh11, Reep6, Rgn, Rida, Rnaset2a, Rpl11, Rpl4, Rps3a1, Saa1, Saa2, Saa4, Sar1b, Saraf, Sds, Sc5d, Scarb2, Scd1, Sdc1, Serinc3, Serpina10, Serpina3k, Serpina3m, Serpinc1, Serpind1,
Serpinf2, Serping1, Sfxn1, Spp1, Slc10a1, Slc22a1, Slc25a1, Slc25a13, Slc25a15, Slc25a47, Slc27a5, Slc29a1, Slc2a2, Slc37a4, Slc38a3, Slc38a4, Slc3a1, Slc40a1, Slc47a1, Slc60a2-ps1, Slc6a13, Slco1b2, Snf8, Snx3, Acat2,
Sord, Spint2, Sqle, Srsf5, Ssr3, St3gal5, Stard4, Steap4, Stra6l, Sucnr1, Sult1a1, Sult1e1, Sult2a2, Sumo2, Suox, Synj2bp, Tcl1b3, Tcn2, Tdo2, Tecr, Tff1, Tfr2, Thrsp, Tkfc, Tkt,
Tlcd2, Tm7sf2, Tm9sf2, Tma7, Tmbim6, Tmed2, Tmem176a, Tmem176b, Tmem37, Tmem50a, Tmsb4x, Tmt1a2, Tmt1a3, Tmt1b, Tprkb, Tsc22d3, Tspan31, Ttpa, Txn1, Ubb-ps, Ugdh, Ugt2a3, Ugt2b1, Ugt2b34, Ugt2b5,
Ugt3a2, Uox, Upp2, Uqcrfs1, Urah, Vkorc1, Vtn, Wfdc21, Xist, Ywhab, Ywhaz, Zbtb16

Down-regulated or lower (161):
Rpl27a, Rpl13, Rps26, Cox6a1, Ndufc1, Rpl28, Ndufb9, Atp5mf, Ero1a, Sod1, Phyh, Rpl39-ps1, Cyp4a10, Suclg1, Coq8a, Fbp1, Rarres2, Rnf125, Bhmt, Chchd2, Rpl18a, Apoe, Alb, Cyp3a11, Hamp2,
Depp1, Hsd17b6, Ces2a, Eva1a, Fau, E430024C06RIK, Cyp2c29, Ahsg, Selenop, Hpx, Rpl37a, Rps5, Cox6b1, Ndufa1, Cox4i1, Gc, Gnmt, Ehhadh, Cyc1, Rpl10a, LOC630855, Cyp2d26, Cth, Ndufa10, Fth1,
Rps15, Aldob, Rps18-ps6, Rpl36a, Sephs2, Rps28, Rps16-ps2, Elovl5, Apoa1, Hspa1b, Ca3, Chchd10, Rpl32, Rdh9, Hbb-b1, Gstt2, Rpl17-ps10, Creg1, Ahcy, Rpl19, Uba52, Cebpa, Gm10293, Cox5b, Ttc36,
Stard10, Dcxr, Cyp2e1, Rpl38, Fbxo21, Rpl23, Hint1, Rps8, Rps10, Rplp2, Gm10268, Igfbp1, Cyp2d9, Ttr, Gstm1, Rps29, Hba-a2, Selenbp1, Hsd17b11, Fabp1, Rbp4, Hrg, Pxdc1, Rpl31-ps12, Ndufb10,
Rps17, Ephx2, Ndufb11, Crot, Hpd, Atp5f1e, Agxt, Eci1, Sgk2, Mt1, Rps2, Apom, Fgb, Eci2, Trf, Rps18, Actb, Rpsa, Hspe1, Upb1, Rps11, Rpl36, Igfbp2, Acaa1b, Mt2,
Gabarapl1, Serpina1c, Hax1, Ndufa13, Atp5f1d, Gm8225, Rplp1, Apob, Serpina1a, H19, Serpina7, Cyp8b1, Atp5mc3, Tpt1, Slco1a4, Inmt, Atp5pf, Apoa2, Lpl, Abcc3, Ambp, Gstp1, Apoc1, Rps27rt, Coxfa4,
Rps24, Plg, Rps6-ps4, Fga, Cyp4a14, Cox7a2, Adh1, Uqcrh, Rdh7, Mif, Cyb5a

Gene set: Mouse liver 4 months vs 22 months GSE3150 aging:328
Study: GSE3150
